A549 LAPATINIB 10NM 24H
Homo sapiens, Enrichr library Sciplex Drug Perturbation Signatures 2025

Set type: genes differentially expressed after treatment with a drug or compound
Resource: https://jaspar.elixir.no/

Up-regulated or higher (500):
ABHD12, ACACA, ACBD6, ACSL3, ACTN4, ACTR1A, ACTR2, ACTR3, ADAM9, ADIPOR2, ADRM1, AGO2, AHNAK2, AKAP9, AKR1B1, AKR1B10, AKR1C1, AKR1C2, AKR1C3, ALCAM, ALDH1A1, ANKH, ANKLE2, ANKRD11, ANKRD16,
ANLN, ANO10, ANP32B, ANXA1, ANXA5, AOPEP, AP2A1, AP2M1, APEX1, APP, APRT, AREG, ARF3, ARHGAP17, ARHGAP32, ARHGAP5, ARPC4-TTLL3, ASPH, ASPM, ASXL2, ATAD2, ATP13A3, ATP1B1, ATP2A2, ATP2B1,
ATP5F1B, ATRX, ATXN10, BAZ1B, BCAM, BCAP29, BMPR2, BOD1L1, BRAT1, BRI3BP, C1RL, CADM2, CALM1, CALM2, CAVIN1, CCDC18, CCDC43, CCDC57, CCDC6, CCDC88A, CCNB1, CCNT1, CCT6A, CD151, CD44,
CD81, CDC42BPA, CEACAM6, CEBPZ, CENPE, CENPF, CENPK, CEP128, CEP350, CERK, CERT1, CFAP97, CHD7, CHORDC1, CLASP2, CLPTM1L, CMC1, CMIP, CNOT4, COL27A1, CPLANE1, CPLX2, CPNE2, CSGALNACT1, CTPS1,
CYP24A1, DAG1, DARS1, DBF4, DCBLD2, DCLK2, DDX1, DDX56, DGKG, DGKH, DHCR7, DIAPH3, DIS3L2, DMXL2, DNAJC5, DNM1, DOCK10, DOCK4, DSCAM, DST, DSTN, DTD1, DTX2, ECE1, ECHS1,
ECT2, EFR3B, EFTUD2, EGFR, EID1, EIF3B, EIF3E, EIF3I, EIF3K, EIF4A1, EIF4G1, EIF4G3, EIF5, ENC1, ENO1, ENPP1, EP400, EPRS1, ERC2, ERH, ERLEC1, ETF1, FAM135A, FAM177A1, FAM193A,
FANCD2, FAT1, FGFR4, FLNA, FLNB, FMN1, FN1, FTL, G6PC3, GABRB3, GAPDH, GCLM, GINM1, GIPC1, GLYR1, GMCL1, GPC1, GPRIN3, GPX2, GRIN2B, GRK3, GTF3C2, GULP1, H1-10, HBS1L,
HCFC1, HDGF, HECTD4, HERC4, HERPUD2, HIF1A, HIP1, HLCS, HMGA1, HMGB1, HNRNPUL1, HSP90AA1, HSP90AB1, HSP90B1, HSPB1, HSPH1, HUWE1, IFNGR1, IGSF11, IL13RA1, INO80, INPP4B, IPO9, IQGAP1, ITGA2,
ITGA6, ITPK1, ITPR2, JAK1, KAT6A, KHDRBS1, KIAA0232, KIF18A, KIF3B, KIFBP, KLHDC10, KPNB1, KRT18, KRT8, LARGE1, LARP4B, LASP1, LDHA, LDHB, LIMD1, LIN52, LLGL2, LOC112694756, LONP1, LONRF2,
LPP, LRIF1, LRIG1, M6PR, MACF1, MAP1B, MAP3K8, MARVELD2, MAST2, MAST4, MBOAT7, MCFD2, MCM3AP, MCM4, METTL9, MFSD12, MGLL, MGST1, MICAL3, MIPEP, MKI67, MKLN1, MMAB, MOB1A, MPRIP,
MRPL19, MRPL30, MRPS9, MRTFA, MTCL2, MTFR1, MTX2, MUSK, MYADM, MYEOV, MYO1B, NACA, NACC2, NAMPT, NCOA6, NDUFA10, NDUFB10, NEDD8, NEIL3, NFU1, NHSL1, NMT1, NOVA1, NR3C1, NRCAM,
NRDC, NRG2, NRIP1, NSD3, NSUN4, NTRK3, NUCB1, NUDT21, NXN, ODR4, OGT, OLA1, OPHN1, OSBPL10, P3H1, PABPC1, PARD6B, PARP1, PBX3, PCDHB16, PCYOX1, PDE4B, PDE7B, PDIA3, PDIA6,
PDS5A, PDSS2, PFDN1, PFN1, PHB1, PHF3, PHGDH, PHPT1, PIK3C2A, PIN4, PITPNB, PKM, PLCH1, PLD5, PMEPA1, POFUT1, POLE2, POLR2L, POTEF, PPIB, PPP1CB, PPP2R5C, PPP2R5E, PRAG1, PRDX1,
PRKD1, PRPF40A, PRPF8, PRRC2C, PSAT1, PSMC3, PSMC5, PSMD1, PSMD8, PTGES2, PTGS2, PTMA, PTMS, PTPRG, PTPRK, PUM1, PUM2, PUM3, QSER1, RAB10, RAB11A, RAD21, RAD51B, RAI1, RAI14,
RB1CC1, RBM15, RC3H1, RESF1, RFWD3, RHBDF2, RHOA, RHOBTB3, RNF10, RPL23, RPL30, RPL35, RPL37A, RPL39, RPL4, RPL5, RPLP1, RPLP2, RPS23, RPS6KA3, RPS7, RRBP1, RSF1, RSL24D1, RTN3,
RTN4, RTN4RL2, RYBP, S100A4, S100A6, S1PR3, SAFB, SCAMP1, SCAMP3, SCARA3, SCARB1, SCLT1, SEC62, SEPTIN7, SERF2, SERPINE1, SET, SETD5, SETX, SF3B2, SFTPA2, SIK3, SIRT6, SKAP2, SKIC3,
SLC35D2, SLC6A6, SLC7A5, SLIT3, SMARCA1, SMC4, SMURF1, SNTB2, SOCS6, SPATS2L, SPTBN1, SQLE, SQSTM1, SRPK1, SRPK2, SSBP1, SSH2, ST3GAL2, STAG2, STARD3, STAT1, STAT3, STAU1, STIP1, SUZ12,
SYNE2, SYNJ2BP, TAF15, TAGLN2, TANGO6, TASOR2, TASP1, TAX1BP1, TBC1D16, TBC1D31, TBC1D5, TBCD, TBCE, TBX18, TBXAS1, TCERG1, TENT4B, TESC, TGFBI, TGFBR3, THOC2, TKT, TLN1, TLR6, TMBIM6,
TMEM65, TNKS, TNPO3, TOB1, TOMM20, TOP2A, TRAP1, TRIOBP, TRPM7, TTLL10, TUBA1B, TUBB4B, TUSC3, UBB, UBC, UBE2V2, UBL4A, UBR5, UGDH, ULK4, UQCRC1, URM1, USP14, USP32, USP7,
UST, VAV3, VDAC1, VEZT, VIM, WASHC4, WDR33, WDR36, WDR62, XPO4, XPO7, XRCC6, YES1, YWHAB, YWHAZ, ZBTB7A, ZDHHC5, ZEB1, ZFAND5, ZFP36L2, ZFYVE1, ZFYVE16, ZNF106, ZNF292, ZSWIM6

Down-regulated or lower (499):
AATF ABCB10 ABCC1 ABCC3 ABCD3 ABHD2 ABI2 ABR ACAP2 ACIN1 ACOT9 ADGRE5 AFF4 AGAP1 AGFG1 AHCYL2 AHI1 AK1 AK3 AK8 ALDH3A1 ANK3 ANKRD30A ANKRD44 ANO6
ANXA11 ANXA4 AP1G1 APBB2 APPBP2 AQR ARF4 ARFGEF1 ARHGAP18 ARHGAP26 ARHGEF28 ARID4B ARL15 ASH1L ATAD2B ATP5MC1 ATP5MC2 ATP6V1C1 ATXN1 ATXN2 AUTS2 AXL B4GALT1 B4GALT5 BABAM2
BASP1 BCAS3 BICD1 BLVRB BMPR1B BPTF C5AR1 CA12 CACNA1D CALR CALU CAPNS1 CAPZA1 CARD8 CATSPERB CBL CCDC12 CCDC91 CD55 CDC123 CDKAL1 CDKL5 CEMIP CERS6 CFLAR
CHKA CLASP1 CNTLN CNTNAP3 CNTNAP3B COL4A3 COL4A5 CRIM1 CRTC3 CSNK1A1 CST3 CSTPP1 CTBP2 CTTN CUX1 CYBA DAPK1 DCAF1 DCAF6 DDX51 DENND1A DENND4C DGKD DHRS3 DLG1
DLGAP3 DNAAF9 DNAJB12 DNAJC7 DNASE1L1 DOCK5 DPP8 DSG2 DTNB DYNC1H1 E2F3 ECPAS EDF1 EDN1 EEIG1 EFNA5 EPAS1 EPS15 ERBIN ERC1 ERCC6L2 ERO1A ERRFI1 EVA1C EXT1
EZR FAM107B FAM168B FARP2 FBXL20 FBXO17 FGA FGD6 FHIT FKBP9 FNDC3B FOSL1 FOXP1 GATAD2B GBE1 GDF15 GDI2 GFPT1 GGNBP2 GINS1 GLIS3 GMDS GNAQ GNB1 GNE
GPCPD1 GPRC5A GRAMD1A GRB2 GRIN2D GSPT1 GTF2F2 GTF2IRD2B GTPBP4 HACD2 HADHA HELLS HERC1 HGSNAT HIBADH HIPK2 HM13 HMGXB3 HNRNPA3 HNRNPC HNRNPL HNRNPR HOMER2 HPCAL1 HSD17B11
IGBP1 IGFBP3 IMMP2L INTS6 INVS IPO7 IQCB1 IRF2BPL ITFG1 ITGB1BP1 ITGB4 ITSN1 ITSN2 KANK1 KCNJ14 KDM2B KHDC4 KIAA0319L KIAA1671 KIF13B KLHL28 KMT2E KRCC1 KRT81 KYNU
LAMB1 LARP1 LETMD1 LGR4 LIMCH1 LIPH LITAF LPAR1 LPGAT1 LRCH3 LRRC59 LRRFIP2 LRRK1 LTAP1 LUC7L MACROD2 MAN2C1 MAP2K1 MAP2K4 MAP4K3 MAP4K4 MAP7 MARK2 MCU MDM2
MEGF8 MEGF9 METTL16 MGA MGAT5 MISP MON2 MORF4L2 MPHOSPH9 MPZ MRPL13 MRTO4 MSI2 MTCH2 MTCL1 MTERF4 MTHFD1L MTUS1 MUC5AC MUC5B MYCBP2 MYO10 MYO15B MYO18A MYO5C
MYO9B N4BP2L2 NBEA NBEAL1 NCKAP5 NCOA2 NCOA7 NCOR1 NECTIN2 NEDD4 NEDD4L NEO1 NF1 NFAT5 NFIA NGLY1 NLN NR1D2 NR4A2 NRP1 NSD1 NT5C2 NUB1 NUBPL NUFIP2
NUP214 NUP98 OFD1 OGA PACS1 PAFAH1B2 PALS2 PANK3 PAPPA PARD3 PARD3B PATJ PAWR PBRM1 PCCA PCDH9 PCED1B PCMTD1 PCNX2 PDE10A PDE1C PDE4D PDE8A PDE8B PDIA4
PER2 PGK1 PHC3 PHKB PICALM PIP4K2A PITPNA PLAUR PLD3 PLEC PM20D1 POC1B POLE POLR1A PPFIA1 PPP2R3C PPP3CA PRKAA1 PRKCSH PRMT3 PRMT9 PSMA3 PSMD5 PSME4 PTBP2
PTCD3 PTGR1 PTK2 PTOV1 PTPN12 PTPN4 PTPRA PUS7 QRICH1 RAB27B RAB28 RAB35 RAB5A RAB7A RABEP1 RABGAP1L RACK1 RALGAPA2 RANBP17 RAP1B RARS1 RBFOX2 RBFOX3 RBM6 RBMX
RBPMS RCOR1 RCOR3 RERE RHOF RIC1 RILPL1 RIN2 RNF103-CHMP3 RNF115 RNF216 RNF34 RNF41 RORA RPAP2 RPL11 RPL8 RPRD2 RPS17 RPS19 RPS2 RPS6 RPS9 RRP36 RTF2
SCMH1 SCN8A SEC22C SEC31A SEC61A1 SELENOI SENP6 SEPTIN6 SERINC3 SF3B1 SH3D19 SH3RF1 SHANK2 SHLD1 SHLD2 SHMT1 SHTN1 SIN3A SINHCAF SIPA1L3 SKP1 SLC12A2 SLC25A16 SLC25A37 SLC35F3
SLC38A10 SLC39A11 SLC3A2 SLC45A4 SLF2 SLTM SMAD3 SMG1 SMOC1 SMURF2 SND1 SNX24 SNX27 SPRED2 SPTBN4 SREBF1 SRFBP1 SRSF11 SSR3 ST6GAL2 STAT5B STAU2 STK10 STK39 STX8
STXBP5 STYXL1 SVIL SYT1 TACC1 TAF1 TAMM41 TAOK3 TATDN1 TBC1D20 TCF12 TFPI TGFB2 TGOLN2 THADA THRAP3 THSD4 THSD7A TIAL1 TLK1 TM7SF3 TM9SF3 TMED5 TMEM117 TMEM135
TMEM245 TMEM41B TNRC6A TNS3 TOGARAM1 TOM1L1 TOP3A TOR1AIP2 TPM1 TPX2 TRA2A TRAPPC9 TRIM66 TSPAN14 TTC1 TTC28 TTC3 TUBA1C TXNRD1 UBA52 UBE2E2 UBE2E3 UCK2 UGGT1 UIMC1
UNC13B USP13 USP22 USP25 USP34 USP36 USP53 USP9X VPS4B VTI1A WAC WDPCP WWOX XRCC5 YME1L1 YY1 ZBTB20 ZCCHC7 ZFC3H1 ZFR ZMYM2 ZNF638 ZP3 ZSWIM7
